Experiment: FOSL1 KO MOUSE GSE43695 CREEDSID GENE 430 UP
Species: Mus musculus (genes given as human orthologs)
Database: ChEA3 benchmark signatures
Content: genes that go up after a single transcription factor is knocked out, knocked down or overexpressed (GEO study)

Genes (297):
ABI3BP, ACSS1, ACTN2, ADAM28, ADCK1, ADGRG5, ADIPOQ, AGR2, AIF1, AIM2, ALAS2, ALKAL1, ANGPTL7, AOC1, AP1S3, AP5M1, APOD, ASPN, ATP6V0E2, B3GALT2, B3GNT5, BAIAP2L1, BANK1, BBOF1, BBOX1,
BCKDHB, BDKRB1, BHLHA15, BLNK, BMP4, BPIFA1, BPIFB1, BTLA, C6, CCDC33, CCDC85A, CCL11, CCL19, CCL22, CCL8, CCR4, CCR6, CCR8, CCR9, CD19, CD2, CD22, CD226, CD27, CD28,
CD3E, CD3G, CD4, CD5, CD55, CD69, CD72, CD79A, CD79B, CD96, CECR2, CERKL, CFAP144P1, CFAP61, CFD, CHAD, CHRDL1, CIART, CIDEC, CIITA, CKMT2, CLCA3P, CLCA4, CLEC9A, CMAHP,
CNOT8, CNTFR, COX7A1, COX8BP, CPN1, CR2, CTLA4, CXCL9, CXCR5, CXCR6, CYFIP2, CYP2E1, CYP7B1, CYTL1, DAPL1, DBP, DCN, DERL3, DMKN, DNAH6, DNAH8, DNAI3, DNAL1, DNASE1L3, EAF2,
EBF1, ECM2, EDIL3, EFHB, ELOVL6, ENO2, ENO3, ENPP2, FAM3D, FBP2, FBXL13, FCMR, FCRL1, FCRLA, FHDC1, GABRP, GAL3ST2, GATA3, GATM, GBP4, GBP6, GCSAM, GFRA2, GIMAP3P, GIMAP7,
GLYCAM1, GP2, GPR171, GPR174, GPR33, GRAP2, GREM2, GRP, GZMB, HAAO, HAMP, HAUS2, HAVCR1, HEY2, HLF, HS6ST3, ICOS, ICOSLG, IFI44, IFI44L, IGHG3, IGHM, IGKC, IGKJ1, IKZF3,
IL12RB2, IL1A, IL2RA, IL2RB, IL33, IL4I1, IL7R, INPP4B, IRF4, ISG15, ITGAE, ITIH4, ITK, JCHAIN, KCNJ13, KCNJ3, KLHL4, KLK1, KLK13, KLRG1, KLRK1, KMO, KRT5, LAT, LAX1,
LCK, LGR6, LTB, LTF, LUM, LY6D, LY86, LYPD2, MAP4K1, MB, MCOLN2, MCUB, MEF2C, MEIG1, MIR215, MIR490, MIR568, MLIP, MMP12, MMRN1, MS4A1, MUC20, MUC5AC, MUC5B, MUSTN1,
MX2, MYB, MYH6, MYL1, MYL4, MYL7, MZB1, NAALADL2, NAPB, NCR1, NKG7, NPPA, NPY1R, OCEL1, OCIAD2, ORM2, P2RY10, PAX5, PDCD1LG2, PDCD4, PER3, PIANP, PIGR, PLA2G2D, PLEKHA6,
PLN, POF1B, POLR3G, POU2AF1, PPARGC1A, PPIL6, PRXL2A, RASGRP1, RCAN2, REG3G, RETN, RSPH4A, SAA4, SCGB3A1, SCGB3A2, SCIMP, SEPTIN1, SEPTIN3, SERPINA9, SFRP2, SH2D2A, SHCBP1, SLAIN1, SLAMF1, SLAMF6,
SLAMF8, SLC14A1, SLC15A1, SLC23A1, SLC25A19, SLC28A3, SLC39A4, SLC5A8, SLPI, SMPX, SNCA, SNORD37, SNORD53, SNRPF, SORBS2, SORD, SPIB, ST8SIA4, STAP1, STAT4, STEAP4, STXBP4, SULT1D1P, TC2N, TENT5C,
TESPA1, TEX26, TFF2, THEMIS, TIGIT, TIMD4, TLR9, TMC5, TMEM232, TNFRSF13C, TNFRSF17, TNFRSF4, TNIP3, TNNI3, TNNT2, TRAF1, TRAF3IP3, VPREB3, VSNL1, WFDC12, XCR1, XKRX
